Organism: Homo sapiens
Source: Harmonizome dataset LINCS L1000 CMAP CRISPR Knockout Consensus Signatures
Set type: gene perturbation
Association: gene-gene associations by differential expression of gene A following perturbation of gene B
Measurement: gene expression by L1000 assay

Increased expression (250):
IFI27, HSPA1A, SPRED2, MX1, ADIRF, AKAP8, ISG15, LSM5, FABP4, MXRA5, PLAAT3, RGCC, CYP4B1, IFI6, EGR1, CFB, CXCL14, RGS5, SPINK1, BST2, ASS1, CRABP2, ADGRF5, GNAS, LCP1,
PLLP, LAMP5, MGLL, KRT18, FILIP1L, LAMA2, MX2, KRT19, MGP, PDZD2, IFIT1, ASPN, MATN2, SCGB2A1, THBS2, ITIH5, CXCL8, DYNLL1, XIC, MYO1B, CLIC5, G0S2, MDK, LGALS3BP, MSLN,
AHR, EPCAM, COL14A1, STAT3, LY6E, SPON1, LAMC2, DEFB1, CD93, TNFRSF10B, RAPGEF5, ESR1, TPPP3, ARHGAP29, OAS3, EGR2, ATF3, HSPB8, SPRY4, CCL20, ISLR, EGFL6, LMO2, UCP2, SCUBE2,
AKR1C2, TFPI2, GDF15, IFI44L, IRF7, GAB2, NPIPB3, ZNF423, PELI1, STK10, JMJD1C, DCN, PTN, SCG5, AREG, TXLNA, SERPINA1, SERPINA5, EMP1, APOD, SLC20A1, CDKN1A, TAC1, OAS1, RET,
MIR22HG, ANO1, MT1M, GEM, NOLC1, BTG2, CTSH, CCN2, C4BPA, TIMP3, IGF1R, CARD10, LAMB1, EGR3, OGN, NT5E, THBS4, ZNF160, COL15A1, GPR137B, CDH5, GPX7, RPS27L, EIF2S3, COL16A1,
HSPA6, EDNRA, PTPRE, GOLGA8A, S100A11, RUNX1, IGF1, SPRY1, CXCL2, PPARG, ADGRG2, LAMB3, PNN, IFIT3, KRT8, HEY1, ZNF706, IER5, IL6, GALNT6, FBXW12, RAMP1, SYBU, DUSP6, MYH11,
ZMAT3, CCNA2, PCOLCE, KCTD12, PLAT, CLEC3B, EEF1A2, ATP8B1, DDX3X, SP100, BIK, PAPSS2, PLXDC1, PPP1R16B, ALDH1A3, MT1E, GOLGA8H, ADAMTS5, SERPINF1, PMAIP1, MTUS1, FGFR1, MFAP4, PLK3, CYBA,
MCAM, MCM2, TNS1, C3, MCL1, TPP2, FRZB, CDV3, IL6ST, SFRP4, CFD, KIAA0040, AKR1C1, RBM5, ADO, GSN, TSPAN3, LRRFIP1, HOXC10, TSPAN13, DDA1, ATP5F1E, ZNF721, HSPH1, HAUS2,
HBEGF, FOSB, RBMS1, TSPAN8, CHD4, OLFML3, AMOTL2, LOC105375355, KLF6, GUSBP3, MMP19, APOLD1, ANKRD11, TGFB3, A2M, SEMA5A, ARHGEF40, MMD, CNDP2, FHL2, NUTF2, BEX4, SLIT2, CHRDL1, NOTCH2NLA,
LAMA3, RFTN1, IGF2BP2, KDM6A, SPAG9, FADS3, EMP2, TUBB2B, BMP2, VAMP8, LIF, DDX21, PTGIS, WFDC2, CPT1A, SASH1, SLC2A6, CES1, AKIRIN1, TIMP1, OSBPL9, POLR2D, OAS2, FN1, GPX3

Decreased expression (249):
LTF, TMEM158, SLC6A8, S100A9, S100A8, SERPINE2, EREG, MAP7, GJA1, RRAGA, RPS4Y1, HBD, FCN1, EIF1AY, CSGALNACT1, CEACAM8, MMP12, NTS, TIMM22, SNCA, RAD23B, BPI, BANK1, KRT6A, FGFR3,
FBXO11, S100A7, S100A12, DEFA4, CXCL9, CST7, PAN2, MS4A1, TPD52L1, TARP, DLK1, CD59, ACAT2, CHAC1, SRC, DCXR, AK4, ATP8A1, GALNT1, SPRR1B, PRKACB, AHSP, MPO, CD2, CSRP3,
AKAP7, ACP3, PITX3, BASP1, CLCA2, CITED2, CLU, CHKB, ARG1, WDR7, FABP7, NEK2, RXRA, CDC20, DHCR7, SLC16A1, NUSAP1, FCER1A, VCAM1, PLOD2, SERPINB3, APOBEC3B, ZBTB18, MAP3K5, BNIP3,
CLIC3, NPR3, KDM5D, KRT1, ITGAE, CLCN3, PBX1, SELL, ENO2, CPA3, QDPR, SLC2A5, NHERF1, IGFBP1, HMGB2, GUCY2C, SLC17A3, EPHX2, ADAMDEC1, SLC14A1, NDRG1, CNR1, TMEM14A, ACTA1, MMP8,
BCL11B, KCNN4, MARCKS, EPHA4, CA9, DLGAP5, MDFIC, PSPH, BIRC5, CD9, IMPA2, ADGRE1, ALDH1A1, ADCY2, GCA, DLEU1, CWH43, SLC5A6, MAD2L1, DNAJA3, LOX, ECI2, CCR7, EPAS1, GPR18,
GLIPR1, IDO1, HPF1, PADI4, DIRAS3, CHPT1, CBX7, GSTA4, GSTA1, CPVL, PRTN3, H2AX, ATP8B4, BCL2A1, PYGB, SAMSN1, H1-10, SLC37A4, LYZ, P3H2, SLC4A4, KCNMA1, NME4, EIF2AK2, PKP1,
HDDC2, KRT16, TMEM38B, GZMK, MCTP1, CD48, G6PD, PRPF19, SLC2A1, EAF2, TLE4, CD69, ALAS2, TENT5C, ERAP2, PTTG1, AMD1, RLIG1, TTK, DNTT, RPA2, TFEC, GYPA, MS4A3, SRD5A1,
ALDH6A1, MNDA, SPTSSA, DAPK1, CLCA4, GADD45G, CRCT1, CLGN, SREBF1, H1-0, DUOX2, PPP1R3C, IL7, CXCL13, CHI3L1, BCL11A, SLC25A11, ACTN1, PTP4A1, CSTA, GZMA, CYP4F3, SAP30, CKAP4, AKR1B10,
SCO2, CENPU, FAM162A, PRG2, ADM, EHBP1, ELANE, GALNT12, PPBP, HMMR, PDSS2, FGL2, SV2A, PRUNE2, DEPP1, HP, VSNL1, IL2RB, ARB2A, ZNF274, HMGN5, PIP5K1B, OAZ2, FERMT1, BLVRB,
PITX1, DCT, ZNF226, EFNB2, HMGCS2, LMNB2, TMEM106C, KIF1B, VPREB3, ORC5, GNAO1, ARHGAP22, PI3, RANBP1, PREB, BUB1, BNIP3L, IRF6, KDELR2, APMAP, EPB42, PIN1, LTBP1, MBOAT2

Gene set: PYGM
phosphorylase, glycogen, muscle. This gene encodes a muscle enzyme involved in glycogenolysis. Highly similar enzymes encoded by different genes are found in liver and brain. Mutations in this gene are associated with McArdle disease (myophosphorylase deficiency), a glycogen storage disease of muscle. Alternative splicing results in multiple transcript variants.[provided by RefSeq, Sep 2009] (NCBI Entrez Gene Database, 5837)
Link: https://ncbi.nlm.nih.gov/gene/5837
